AD-85-ME82_1uM
Homo sapiens, Harmonizome dataset NIBR DRUG-seq U2OS MoA Box Gene Expression Profiles

Dose=1uM, 15-O-Desmethylascomycin (Novartis, 6450137)

Link: https://pubchem.ncbi.nlm.nih.gov/compound/6450137
Set type: drug perturbation
Association: gene-drug perturbation associations by differential expression of gene following drug perturbation
Measurement: gene expression by RNA-seq

Increased expression (52):
ID1, MT1E, NDUFA9, RPS15, RPL38, RPS27, TMEM258, TMSB10, RPLP2, ID3, MZT2B, RPL37A, CISD3, UQCR10, NME1, MYL12B, COX6A1, VPS28, TALDO1, RPLP1, ROMO1, GSTP1, SSR4, RPL28, FAU,
COX6B1, PSMB6, POLR2L, UBA52, SNRPC, RPL37, RPSA, SELENOW, IMPDH2, ANXA2, TBCB, HDGF, UBB, FTL, TIMM17B, UBC, HCFC1R1, DDX49, NDUFC2, NHP2, RPL19, LAGE3, PRDX5, YIF1A, PSMC3,
PDLIM2, MT2A

Decreased expression (8):
MYL6, FHL2, KPNB1, DDB2, MCM3, SF3B6, INHBA, CPA4
